Gene set: 6-benzylaminopurine-3726
Species: Homo sapiens
Database: Enrichr library Old CMAP
Set type: genes differentially expressed after treatment with a drug or compound
Resource: http://www.broadinstitute.org/cmap/

Up-regulated or higher (100):
AAGAB, ACTN2, APAF1, APOL2, ART1, BMP7, BTN3A2, C5AR1, CASP2, CD2, CD40, CD7, CFHR5, CHI3L2, CLCN4, CLDN11, COMT, CROCCP3, CTNS, DHRS9, DKFZP434C153, DNAJB12, DSCAM, EDIL3, EFEMP2,
EGFR, EGR1, ENTPD1, ETS1, FBXO21, FCF1, FCGR2C, FGF1, FGF6, FGFR4, FKBP10, FUS, GABARAPL3, GLYAT, GNA14, GPR19, H2AC15, H4C2, HHAT, HRG, IMPG2, IRS4, ITGAM, ITPR3, KIF21B,
KLF4, KLRB1, LCAT, LGALS4, LIMK2, LTBP4, MATK, MCF2L, MMP14, MMP25, MNMIP1, NCALD, NF1, NPM3, NRP2, OTOR, PCDHB13, PCDHGA3, PDE2A, PIGR, PIP5K1A, PLCL2, PLXND1, POU2F2, PRDX2,
PSG9, PTCRA, R3HCC1L, RAB40AL, RAC3, SCN3B, STAB1, STRA6, SULT4A1, TAF7L, TBC1D9, TBXT, TMPRSS6, TMT1A, TNIK, TNS1, TOP3B, TPP1, TRAF4, VCL, WNT16, XRCC6, ZBTB6, ZNF287, ZSCAN18

Down-regulated or lower (100):
- H1-3 (H1.3 linker histone, cluster member)
- EDC3 (enhancer of mRNA decapping 3)
- AHSG (alpha 2-HS glycoprotein)
- KLF3 (KLF transcription factor 3)
- ANKH (ANKH inorganic pyrophosphate transport regulator)
- PLXNB3 (plexin B3)
- GCNT1 (glucosaminyl (N-acetyl) transferase 1)
- SULT1B1 (sulfotransferase family 1B member 1)
- PRF1 (perforin 1)
- METTL16 (methyltransferase 16, RNA N6-adenosine)
- CMKLR2 (chemerin chemokine-like receptor 2)
- RHBDD3 (rhomboid domain containing 3)
- BIRC7 (baculoviral IAP repeat containing 7)
- AEN (apoptosis enhancing nuclease)
- IFI44L (interferon induced protein 44 like)
- SLC68A1 (solute carrier family 68 member 1)
- CACNA2D2 (calcium voltage-gated channel auxiliary subunit alpha2delta 2)
- DSPP (dentin sialophosphoprotein)
- LYPD3 (LY6/PLAUR domain containing 3)
- ADTRP (androgen dependent TFPI regulating protein)
- CTSF (cathepsin F)
- FBXO2 (F-box protein 2)
- MRNIP (MRN complex interacting protein)
- SLC67A1 (solute carrier family 67 member 1)
- AK5 (adenylate kinase 5)
- MDM4 (MDM4 regulator of p53)
- SYT17 (synaptotagmin 17)
- SPANXC (SPANX family member C)
- TIGD6 (tigger transposable element derived 6)
- DCLRE1A (DNA cross-link repair 1A)
- TMEM53 (transmembrane protein 53)
- HOXC8 (homeobox C8)
- NPR2 (natriuretic peptide receptor 2)
- KLHL28 (kelch like family member 28)
- PSMB9 (proteasome 20S subunit beta 9)
- SCML2 (Scm polycomb group protein like 2)
- AOC2 (amine oxidase copper containing 2)
- AGMAT (agmatinase (putative))
- HOXB2 (homeobox B2)
- PLPPR1 (phospholipid phosphatase related 1)
- RPL10L (ribosomal protein L10 like)
- CXCL3 (C-X-C motif chemokine ligand 3)
- VGF (VGF nerve growth factor inducible)
- SYNE3 (spectrin repeat containing nuclear envelope family member 3)
- MAK (male germ cell associated kinase)
- ADAMTS12 (ADAM metallopeptidase with thrombospondin type 1 motif 12)
- TNFRSF8 (TNF receptor superfamily member 8)
- SCD5 (stearoyl-CoA desaturase 5)
- ZBTB22 (zinc finger and BTB domain containing 22)
- CFAP45 (cilia and flagella associated protein 45)
- TESPA1 (thymocyte expressed, positive selection associated 1)
- INE1 (inactivation escape 1)
- HOOK1 (hook microtubule tethering protein 1)
- FRMD1 (FERM domain containing 1)
- SOX12 (SRY-box transcription factor 12)
- NT5M (5',3'-nucleotidase, mitochondrial)
- DYM (dymeclin)
- CBX8 (chromobox 8)
- THRB (thyroid hormone receptor beta)
- CYBRD1 (cytochrome b reductase 1)
- CD68 (CD68 molecule)
- FANCF (FA complementation group F)
- BTF3P12 (basic transcription factor 3 pseudogene 12)
- LOC100289563
- DIO3 (iodothyronine deiodinase 3)
- MT1M (metallothionein 1M)
- KPNA5 (karyopherin subunit alpha 5)
- SLC3A1 (solute carrier family 3 member 1)
- TRAC (T cell receptor alpha constant)
- ELAVL3 (ELAV like RNA binding protein 3)
- PARD6A (par-6 family cell polarity regulator alpha)
- SDC3 (syndecan 3)
- DBF4B (DBF4B-CDC7 kinase regulatory subunit)
- TM6SF1 (transmembrane 6 superfamily member 1)
- ALPK3 (alpha kinase 3)
- KRT34 (keratin 34)
- CLSTN3 (calsyntenin 3)
- PICK1 (protein interacting with PRKCA 1)
- EEF2KMT (eukaryotic elongation factor 2 lysine methyltransferase)
- PLCG2 (phospholipase C gamma 2)
- TAOK1 (TAO kinase 1)
- PODXL2 (podocalyxin like 2)
- LOC100288941
- H2AC14 (H2A clustered histone 14)
- TBC1D2 (TBC1 domain family member 2)
- HNRNPA3P1 (heterogeneous nuclear ribonucleoprotein A3 pseudogene 1)
- LIN7B (lin-7 cell polarity scaffold B)
- MLC1 (modulator of VRAC current 1)
- ARMCX4 (armadillo repeat containing X-linked 4)
- ZCWPW1 (zinc finger CW-type and PWWP domain containing 1)
- SAYSD1 (SAYSVFN motif domain containing 1)
- FAM120C (family with sequence similarity 120 member C)
- ZNF446 (zinc finger protein 446)
- MAGEH1 (MAGE family member H1)
- NELL2 (neural EGFL like 2)
- C5 (complement C5)
- TANC2 (tetratricopeptide repeat, ankyrin repeat and coiled-coil containing 2)
- GPATCH4 (G-patch domain containing 4 (gene/pseudogene))
- TAGLN3 (transgelin 3)
- CCDC7 (coiled-coil domain containing 7)
